Tailed average test sgrnas enrichment, PMC6934601 (Table1)
Homo sapiens, Enrichr library Table Mining of CRISPR Studies

Study: PMC6934601
Set type: hits from tables of published CRISPR screens

Genes (14):
A20, ATP8B1, ATP8B2, B3GNT4, B4GALNT1, CD52, GLIS3, GSTK1, KSR2, MCL1, NR4A1, PROX1, SPN, ZP3
